# LJP006 HCC515 24H-BMS-387032-0.12

Organism: Homo sapiens
Source: Enrichr library LINCS L1000 Chem Pert
Set type: genes differentially expressed after treatment with a drug or compound
Resource: https://clue.io/

Up-regulated or higher (50):
EPHA3, TACSTD2, HLA-DPA1, ALDH3A2, CCL5, SFN, TKT, SEL1L3, CXCL2, PTHLH, JUN, MYLIP, ATF3, ITGA8, GUCY1A1, GLS, KLK2, A2M, CD52, HSPB8, SFTPB, ADRB2, CSRP2, CXCL8, COXFA4L2,
FBP1, HMOX1, PLK2, TARP, PLXND1, IGFBP3, SFTPA2, ADAMTS1, ITPR1, RGCC, S100A2, HLA-DMA, PCP4, RGS4, MMP7, H2BC12, HLA-DQB1, NDRG1, PI3, KRT17, SERPINI1, KLK3, EDEM1, AQP3, APLP2

Down-regulated or lower (27):
PBX1, IGFBP4, AGR2, FCGBP, LMO4, LRP10, TSPAN13, TMSB15A, CDKN2C, CA12, ITM2A, PPIE, FABP4, CHRDL1, GGH, PROM1, NLRP2, COL5A2, MRPL15, SERPINE2, CRIP1, DUSP5, HPGD, COL5A1, ANPEP,
TIAM1, SEPHS1
